Gene list: 5707885-6433
Species: Homo sapiens
Database: Harmonizome dataset CMAP Signatures of Differentially Expressed Genes for Small Molecules
Set type: small molecule perturbation
Association: gene-small molecule associations by differential expression of gene following small molecule perturbation
Measurement: gene expression by microarray

Increased expression (98):
ACOT7 ACSL4 ACTB AFG2B ALCAM AMBP APOLD1 AQP1 ARL2BP ASIC4 ASNS ATF3 C14orf93 C1orf54 CALCR CASP2 CCNG2 CCT6B CDH1 CHAC1 CPD CRTC1 CSTF2T CTDSPL CTSF
DESI2 DTNA DTX2P1-UPK3BP1-PMS2P11 EGR1 ENO1 GEM GLDC GNB5 GRM2 GULP1 H2BC5 HLA-G HLCS HNRNPUL2 HSF2 IL17RC INHBE ISG20 JPT2 LDLR LINC00260 LMF2 LRP12 LRP2 MAP4K2
MED16 MRPS18C MT1F MYL4 NADK NEDD9 NEIL1 NEK1 NEK9 NF2 NFKB2 NR4A1 NSD2 NUPR1 PATZ1 PICALM PICK1 PIK3IP1 PIN4 PKP3 PPP2R3A PRNP PRPF18 PSAT1 PTPN14
QKI RAB5C RNF146 RPL10 SENP3 SGPP1 SLC43A1 SLC7A11 SOCS6 SPAG4 SQLE SRSF1 STAT1 TCTN2 TK2 TMEM230 TNFRSF25 TRIM36 ULBP2 VLDLR WARS1 ZBTB48 ZNF318

Decreased expression (99):
- ABCA7 (ATP binding cassette subfamily A member 7)
- ADAP2 (ArfGAP with dual PH domains 2)
- AGPAT3 (1-acylglycerol-3-phosphate O-acyltransferase 3)
- ARHGDIB (Rho GDP dissociation inhibitor beta)
- ARSB (arylsulfatase B)
- ATP8B1 (ATPase phospholipid transporting 8B1)
- BAG4 (BAG cochaperone 4)
- BAHD1 (bromo adjacent homology domain containing 1)
- C11orf68 (chromosome 11 open reading frame 68)
- C19orf73 (chromosome 19 open reading frame 73)
- CAMKMT (calmodulin-lysine N-methyltransferase)
- CCNP (cyclin P)
- CD53 (CD53 molecule)
- CD82 (CD82 molecule)
- CDH18 (cadherin 18)
- CLMN (calmin)
- CNTNAP1 (contactin associated protein 1)
- COPS7B (COP9 signalosome subunit 7B)
- CRLF1 (cytokine receptor like factor 1)
- CRYGC (crystallin gamma C)
- CYP26A1 (cytochrome P450 family 26 subfamily A member 1)
- DAPP1 (dual adaptor of phosphotyrosine and 3-phosphoinositides 1)
- DNMT3A (DNA methyltransferase 3 alpha)
- DSC2 (desmocollin 2)
- EGFL7 (EGF like domain multiple 7)
- ENTREP1 (endosomal transmembrane epsin interactor 1)
- ERN2 (endoplasmic reticulum to nucleus signaling 2)
- EXOSC1 (exosome component 1)
- FSHB (follicle stimulating hormone subunit beta)
- GATA4 (GATA binding protein 4)
- GID4 (GID complex subunit 4 homolog)
- GNA13 (G protein subunit alpha 13)
- GNG4 (G protein subunit gamma 4)
- GPT (glutamic--pyruvic transaminase)
- GSTCD (glutathione S-transferase C-terminal domain containing)
- H1-3 (H1.3 linker histone, cluster member)
- H4C3 (H4 clustered histone 3)
- HMOX1 (heme oxygenase 1)
- HPSE (heparanase)
- ICOS (inducible T cell costimulator)
- IL17RA (interleukin 17 receptor A)
- IP6K1 (inositol hexakisphosphate kinase 1)
- ITPKB (inositol-trisphosphate 3-kinase B)
- JADE3 (jade family PHD finger 3)
- KBTBD11 (kelch repeat and BTB domain containing 11)
- KHK (ketohexokinase)
- KIFC1 (kinesin family member C1)
- LINC00115 (long independently transcribed non-coding RNA 115)
- LINC00597 (long independently transcribed non-coding RNA 597)
- LOC100287590
- LRRC61 (leucine rich repeat containing 61)
- MEGF8 (multiple EGF like domains 8)
- NPFFR1 (neuropeptide FF receptor 1)
- NPY1R (neuropeptide Y receptor Y1)
- NT5E (5'-nucleotidase ecto)
- OR2F1 (olfactory receptor family 2 subfamily F member 1)
- OXCT2 (3-oxoacid CoA-transferase 2)
- PARP3 (poly(ADP-ribose) polymerase family member 3)
- PCDHB3 (protocadherin beta 3)
- PLCXD1 (phosphatidylinositol specific phospholipase C X domain containing 1)
- PLEKHO1 (pleckstrin homology domain containing O1)
- POMT2 (protein O-mannosyltransferase 2)
- PPP1R13L (protein phosphatase 1 regulatory subunit 13 like)
- PPP2R3B (protein phosphatase 2 regulatory subunit B''beta)
- PRKRIP1 (PRKR interacting protein 1)
- PRRG4 (proline rich and Gla domain 4)
- PTPRCAP (protein tyrosine phosphatase receptor type C associated protein)
- RAB3IL1 (RAB3A interacting protein like 1)
- RALGPS2 (Ral GEF with PH domain and SH3 binding motif 2)
- RASSF8 (Ras association domain family member 8)
- RBFOX1 (RNA binding fox-1 homolog 1)
- RECQL4 (RecQ like helicase 4)
- SHPK (sedoheptulokinase)
- SIX1 (SIX homeobox 1)
- SLC14A1 (solute carrier family 14 member 1 (Kidd blood group))
- SLCO2A1 (solute carrier organic anion transporter family member 2A1)
- SLN (sarcolipin)
- SNTA1 (syntrophin alpha 1)
- SPATA2L (spermatogenesis associated 2 like)
- SPINK1 (serine peptidase inhibitor Kazal type 1)
- SPINK4 (serine peptidase inhibitor Kazal type 4)
- SPINK5 (serine peptidase inhibitor Kazal type 5)
- SRD5A3 (steroid 5 alpha-reductase 3)
- ST3GAL1 (ST3 beta-galactoside alpha-2,3-sialyltransferase 1)
- STK16 (serine/threonine kinase 16)
- TAF13 (TATA-box binding protein associated factor 13)
- TBC1D2 (TBC1 domain family member 2)
- TICAM1 (TIR domain containing adaptor molecule 1)
- TM4SF5 (transmembrane 4 L six family member 5)
- TSC22D4 (TSC22 domain family member 4)
- TXLNG (taxilin gamma)
- VAX2 (ventral anterior homeobox 2)
- WDR76 (WD repeat domain 76)
- ZBTB44 (zinc finger and BTB domain containing 44)
- ZCCHC2 (zinc finger CCHC-type containing 2)
- ZNF205 (zinc finger protein 205)
- ZNF358 (zinc finger protein 358)
- ZNF639 (zinc finger protein 639)
- ZNF701 (zinc finger protein 701)
